# BRD-A45498368_WYE-125132_HA1E_24_h_0.12_um

Organism: Homo sapiens
Source: Harmonizome dataset LINCS L1000 CMAP Signatures of Differentially Expressed Genes for Small Molecules
Set type: small molecule perturbation
Association: gene-small molecule associations by differential expression of gene following small molecule perturbation
Measurement: gene expression by L1000 assay

Increased expression (55):
1060P11.3, ABCA1, ANKRD36B, AZGP1, CDKN1A, CLCA1, EDN1, EFS, EIF3F, EIF4B, ELOVL2, ETHE1, FAR2, FCN1, GADD45B, GPX4, GSDMB, GSE1, HEBP1, HLA-DPB1, IFITM1, IRS2, JADE2, KCTD12, KRT20,
LETMD1, LINC00342, LOC100272216, MGAT4B, MGLL, MYO6, N4BP2L2, NELL2, NOP53, NPEPL1, PDCD6, POSTN, RPS6KA5, SIRT3, SLC25A6, SLC35E2B, SOX11, STK10, SULF1, TFPI2, TGFB1I1, TPP1, TUBB2B, TXNIP, VCAN,
WDR19, ZBTB20, ZNF83, ZNF91, ZSCAN18

Decreased expression (89):
- ADGRG1 (adhesion G protein-coupled receptor G1)
- ADI1 (acireductone dioxygenase 1)
- AK4 (adenylate kinase 4)
- ALDOC (aldolase, fructose-bisphosphate C)
- AQP3 (aquaporin 3 (Gill blood group))
- ASF1A (anti-silencing function 1A histone chaperone)
- BAG2 (BAG cochaperone 2)
- BNIP3 (BCL2 interacting protein 3)
- C3 (complement C3)
- C7 (complement C7)
- CCDC47 (coiled-coil domain containing 47)
- CCL2 (C-C motif chemokine ligand 2)
- CD58 (CD58 molecule)
- CLU (clusterin)
- CP (ceruloplasmin)
- CYB5A (cytochrome b5 type A)
- CYCS (cytochrome c, somatic)
- CYP51A1 (cytochrome P450 family 51 subfamily A member 1)
- DDIT4 (DNA damage inducible transcript 4)
- DHCR24 (24-dehydrocholesterol reductase)
- DHCR7 (7-dehydrocholesterol reductase)
- EIF5A (eukaryotic translation initiation factor 5A)
- FABP5 (fatty acid binding protein 5)
- FKBP14 (FKBP prolyl isomerase 14)
- FOLR1 (folate receptor alpha)
- G3BP1 (G3BP stress granule assembly factor 1)
- GARS1 (glycyl-tRNA synthetase 1)
- GCLM (glutamate-cysteine ligase modifier subunit)
- GPX3 (glutathione peroxidase 3)
- HEXIM1 (HEXIM P-TEFb complex subunit 1)
- HMGCR (3-hydroxy-3-methylglutaryl-CoA reductase)
- HMGCS1 (3-hydroxy-3-methylglutaryl-CoA synthase 1)
- HSPA5 (heat shock protein family A (Hsp70) member 5)
- HSPB8 (heat shock protein family B (small) member 8)
- IDH1 (isocitrate dehydrogenase (NADP(+)) 1)
- IDI1 (isopentenyl-diphosphate delta isomerase 1)
- IFI44 (interferon induced protein 44)
- IFI44L (interferon induced protein 44 like)
- IGFBP5 (insulin like growth factor binding protein 5)
- IL1R1 (interleukin 1 receptor type 1)
- INSIG1 (insulin induced gene 1)
- ITGAE (integrin subunit alpha E)
- KDELR2 (KDEL endoplasmic reticulum protein retention receptor 2)
- KRT4 (keratin 4)
- LAPTM4B (lysosomal protein transmembrane 4 beta)
- LDLR (low density lipoprotein receptor)
- LMO4 (LIM domain only 4)
- LRRC59 (leucine rich repeat containing 59)
- LY6D (lymphocyte antigen 6 family member D)
- MAGT1 (magnesium transporter 1)
- MAN1A1 (mannosidase alpha class 1A member 1)
- MANF (mesencephalic astrocyte derived neurotrophic factor)
- MSMO1 (methylsterol monooxygenase 1)
- P4HA1 (prolyl 4-hydroxylase subunit alpha 1)
- P4HA2 (prolyl 4-hydroxylase subunit alpha 2)
- PDIA6 (protein disulfide isomerase family A member 6)
- PEG10 (paternally expressed 10)
- PGK1 (phosphoglycerate kinase 1)
- PGM1 (phosphoglucomutase 1)
- PHGDH (phosphoglycerate dehydrogenase)
- PI3 (peptidase inhibitor 3)
- PLOD2 (procollagen-lysine,2-oxoglutarate 5-dioxygenase 2)
- PLPP3 (phospholipid phosphatase 3)
- PPP1R3C (protein phosphatase 1 regulatory subunit 3C)
- PRDX1 (peroxiredoxin 1)
- RDH11 (retinol dehydrogenase 11)
- REXO2 (RNA exonuclease 2)
- RPN2 (ribophorin II)
- SCARB1 (scavenger receptor class B member 1)
- SCD (stearoyl-CoA desaturase)
- SDC2 (syndecan 2)
- SERINC5 (serine incorporator 5)
- SERPINB3 (serpin family B member 3)
- SLC16A3 (solute carrier family 16 member 3)
- SLC39A14 (solute carrier family 39 member 14)
- SLPI (secretory leukocyte peptidase inhibitor)
- SORD (sorbitol dehydrogenase)
- SQLE (squalene epoxidase)
- SRPRB (SRP receptor subunit beta)
- STC1 (stanniocalcin 1)
- SUB1 (SUB1 regulator of transcription)
- TARS1 (threonyl-tRNA synthetase 1)
- TFRC (transferrin receptor)
- TMEM100 (transmembrane protein 100)
- TNC (tenascin C)
- TRIM16 (tripartite motif containing 16)
- TUBA4A (tubulin alpha 4a)
- UCHL3 (ubiquitin C-terminal hydrolase L3)
- UGDH (UDP-glucose 6-dehydrogenase)
